A549 ITSA-1 10NM 24H
Homo sapiens, Enrichr library Sciplex Drug Perturbation Signatures 2025

Set type: genes differentially expressed after treatment with a drug or compound
Resource: https://jaspar.elixir.no/

Up-regulated or higher (499):
AATF, ABCC1, ABCC2, ABCF2, ABL2, ABLIM1, ACLY, ACSS2, ACTN4, ADAM10, ADCY9, ADRA1B, AFF4, AFTPH, AGO3, AGPAT2, AHNAK2, AHSA1, AKIRIN1, AKR1A1, AKR1B1, AKR1B10, AKR1C1, AKR1C2, AKR1C3,
ALDH1A1, ALDH3A1, ANKRD26, ANKRD54, ANP32A, ANXA1, ANXA2, AP2S1, AQR, ARFGEF1, ARHGAP18, ARHGAP24, ARHGAP35, ARHGEF12, ARIH1, ARPP19, ARTN, ASPH, ATIC, ATOSA, ATP1A4, ATP1B1, ATP5F1B, ATP5PB, ATP6V0A1,
ATP7A, ATXN2, BAZ2B, BBX, BCAP31, BCAR3, BCL11B, BICD1, BIRC6, BOD1L1, BTBD7, C1QBP, CADM2, CALD1, CALR, CANX, CAPNS1, CAPRIN1, CARHSP1, CARS1, CAVIN1, CCAR1, CCNH, CCNI, CCNJL,
CCNY, CD109, CD38, CD44, CD46, CD59, CD81, CDC42BPA, CDC50A, CEACAM6, CEMIP2, CENPB, CENPF, CENPX, CERS6, CHD9, CHLSN, CHORDC1, CKAP4, CLIP1, CLIP2, CLN8, CLTA, CLU, CMC2,
CNNM1, CNTN1, COG8, COMMD1, COTL1, COX6A1, CPEB2, CPSF3, CREB3L4, CRTAP, CSDE1, CSNK1D, CSNK1G3, CST3, CTPS1, CUEDC1, CUTA, CYRIB, DCBLD2, DDX46, DEF8, DENND1A, DENND4A, DEPDC4, DESI2,
DHX8, DNASE2, DNMT1, DOCK4, DOCK7, DOCK9, DPP8, DPYD, DST, DTL, DYNC1H1, EARS2, EGFR, EGLN1, EIF4G1, ELL2, EMC10, ENO1, ENO3, EPHX1, ERRFI1, ETFA, EXO1, FAF2, FAM114A1,
FAM120C, FAM168B, FANCA, FAT1, FBXL20, FER, FERMT2, FLNA, FMN1, FNBP1, FOXJ3, FOXK2, FRMD3, FRS2, FTH1, FTL, FTO, FUT8, G3BP2, GAPDH, GART, GCNT2, GDE1, GDF15, GDI2,
GLE1, GLRX3, GLS2, GMDS, GNG5, GNPDA1, GPC1, GPC5, GPR157, GPRC5A, GPX2, GRB2, H2AC6, HADHB, HAS2, HAT1, HDLBP, HECTD4, HIF1A, HIKESHI, HJURP, HMOX1, HNRNPA2B1, HNRNPU, HSD17B12,
HSPH1, HUWE1, IDE, IDH3B, IFFO2, IFT43, IGF2R, IGFBP4, IQGAP1, ITGA6, ITGB1, ITGB1BP1, ITM2B, ITSN2, JMJD1C, JUP, KANK1, KCNT2, KCTD20, KDELR1, KIF18B, KIF3C, KNL1, KNOP1, KPNA1,
KPNA4, KPNB1, KRT18, KRT7, KRT8, KRT81, KRTAP11-1, KSR1, LAMC1, LARS2, LDHA, LDLR, LHFPL2, LIMCH1, LIN28B, LMBR1, LOXL2, LRMDA, LRP10, LSM5, LYPLAL1, M6PR, MACROD2, MALT1, MAML2,
MAN1A2, MAP1B, MAP3K8, MAST2, MASTL, MBD5, MBNL1, MCM5, MDM2, MED13, MED27, MIA2, MIA3, MIPEP, MKLN1, MOB1B, MRPL12, MRPL13, MRPS21, MRPS34, MSL1, MTCL1, MTMR10, MUSK, MVD,
MYH9, NBEAL1, NCEH1, NCOA3, NCOR1, NDRG3, NDUFS6, NEK9, NFAT5, NKAIN3, NOP58, NOTCH3, NR2C2, NR3C1, NR6A1, NRCAM, NRIP1, NTS, NUDC, NUDT5, NUP58, NUP62, OPTN, OSGIN2, OSMR,
P4HB, PAPOLG, PAPSS2, PARG, PAWR, PBRM1, PCDH9, PCSK5, PCYOX1, PDE4B, PDIA4, PDS5A, PIEZO2, PIP4K2B, PIP5K1A, PITRM1, PKM, PKN2, PLEKHA7, PMEPA1, PNPLA8, POLR2L, PON2, PPIB, PPM1D,
PPME1, PPP1R12C, PPP1R21, PPP2R1A, PPTC7, PRKAG2, PRKDC, PRKRIP1, PRRC2C, PRSS23, PSMA1, PSMD5, PTEN, PTMS, PTPRA, PTPRJ, RAB29, RABAC1, RABEP1, RABGAP1L, RAD51B, RALGAPA1, RAP1GDS1, RARS1, RB1,
RCOR3, RDX, RFX7, RHOA, RNF168, RNF19A, RNF213, RNF43, ROCK2, RPL18, RPL27, RPL3L, RPL4, RPP38, RPS17, RPS20, RPS27L, RPS6KC1, RPTOR, RRP36, RSPRY1, RTCB, RTF2, RTN3, RTN4,
S100A10, S100A11, S100A4, S100A6, SAMTOR, SAR1A, SART3, SCD, SCFD2, SEC11A, SELENOO, SEM1, SEMA3C, SEPTIN10, SERPINE1, SFTPA2, SH3KBP1, SHTN1, SIPA1L3, SKIC3, SLC19A1, SLC25A2, SLC25A53, SLC2A13, SLC2A3,
SLC35D4, SLC35F2, SLC35F3, SLC38A1, SLC38A2, SLC46A1, SLC7A7, SLIT3, SMG1, SMG7, SMYD3, SNRPB, SNX17, SOS1, SPIDR, SPINT2, SPTAN1, SQLE, SQSTM1, SRGN, SRPK1, SRSF1, ST7L, STAMBP, STAU1,
STEAP2, STRN, SUMF2, SUPT6H, SYT1, TAB2, TAF4B, TAGLN2, TANC2, TAOK3, TAPBP, TAX1BP1, TBC1D14, TBC1D32, TEAD1, TGFB1, THUMPD1, TMBIM6, TMED3, TMEM123, TMEM135, TMEM184A, TMEM41A, TMEM41B, TNFRSF10A,
TNPO1, TNS4, TOMM40, TPM3, TPM4, TRIM28, TRIM37, TRIO, TSC1, TTC1, TTL, TUBD1, TUBGCP2, TUFM, TXN2, UBASH3B, UBC, UBE2D2, UBE2G1, UBE2R2, UBL4A, UBLCP1, UBQLN1, UBR5, UBTF,
UGDH, UGP2, UPF2, UQCRFS1, UROS, USO1, USP24, UTP20, VAC14, VCL, VCP, VMP1, VPS13C, WASHC5, WIPF2, WWTR1, XPO6, ZCCHC7, ZFAND5, ZNF195, ZNF254, ZNF277, ZNF292, ZSWIM6

Down-regulated or lower (500):
RERE, PAFAH1B2, SPATS2, BCAS3, SLC35F5, PPP4R2, DSPP, GATAD2B, SLC7A6, IL18, MARK3, EXOC6B, CNTNAP3B, DENND11, NR2F2, CEP78, KANSL1, TNFRSF21, MACF1, SESTD1, PIK3CB, YY1, NTRK3, RCOR1, TBCA,
SRRM2, PXMP2, PPP2CB, ERN1, GPHN, AAK1, PRKCSH, RBM39, SND1, PPP2R2C, GOLIM4, MDH2, HDGFL3, EXOC6, LGSN, STX8, SERF2, FANCL, SCFD1, LARGE1, RPS24, VIM, NFIA, NFIB, MUC5AC,
TTC28, NOL9, COMMD10, SMURF2, DENND4C, EML4, THSD4, CPLX2, GFM1, KIF13B, DOCK1, GOLGA2, CAMK2D, DCLK2, NUCKS1, ASPM, DHX34, RPLP0, PCNX2, PRELID2, LRPPRC, FBXW11, PROCR, NCOA1, HP1BP3,
IL1R1, CAPN7, CNTLN, ABTB3, SLC12A2, BORCS5, FAM13B, WDR72, ZNF407, WWOX, ASH1L, UBE4B, KIF16B, TSPAN9, SMU1, HAVCR1, EIF3D, PCM1, MFSD11, PIAS1, PDIA6, SETD2, MTCH2, XPO1, GLIS3,
RNASE12, CUX1, WDR20, EIF4G3, TSPAN4, BRD4, RHOBTB1, CREBBP, APPBP2, MYO10, BABAM2, GLG1, LLGL2, CPEB4, TCIRG1, FILIP1, SH3RF1, CACNA1D, SYNE2, WIPI2, PLCB4, ATP5MC1, CEBPZ, RAI1, KLHL8,
MTOR, PAPPA, RIC8B, COG4, HNRNPC, SPICE1, PALS2, CNKSR2, TMEM117, ZFHX3, NOL11, GPD2, SLC36A4, ABCC3, TRAPPC9, PRDX1, SHANK2, CCND1, HLTF, LGR4, DYNC1I2, PDE8A, DPM1, SUMF1, TOP2A,
TUBB4B, ELF2, PPP1R9A, SBF2, GSK3B, NPEPPS, DLG5, DHRS3, IMMP2L, GNAQ, MAP4, TXNRD1, GULP1, ACTN1, ATP2A2, PSME3IP1, GABRB3, TSPAN14, CD2AP, TCF7L2, SMAD2, AGAP1, ZYG11B, GSTCD, SEZ6L2,
SEPTIN9, TACC2, SHMT1, SOCS6, ATXN7L1, RHPN2, SLTM, AXIN1, NDUFAF6, OPHN1, TMOD3, IGF2BP3, FBXO34, FBXW7, PLEKHA5, SIDT1, SLC7A11, SRPK2, TP63, EYA3, NF1, KIF13A, ASXL1, CPT1A, YIPF4,
PARN, PDE4D, CA12, STX1A, MEIS2, IQCK, SH3D19, COP1, RNF111, TKT, GGNBP2, CAMKMT, NOL10, GPR39, KIAA0319L, ERC1, LSM14A, XPR1, NINL, BAZ1B, GALNT15, DBI, GATAD2A, PDCD6IP, RORA,
DIAPH3, ERBIN, EIF4A1, DOCK5, LTAP1, ATRX, FA2H, PTPRM, FNDC3B, NPAS2, THSD7A, CMIP, ENOSF1, RBFOX3, PLAUR, RRBP1, RPL37, TJP1, FAR1, FAM120A, ATRN, URB1, UBE2E2, DUSP4, PUM2,
FARS2, DENND5B, PAN3, NUP210, SLC25A37, VAMP2, CCNF, CCT4, NT5C2, UPF3B, SMG5, MUC5B, TAF15, CALU, YWHAG, PPP3CA, R3HDM2, ZC3HC1, PDLIM5, HSPA5, THADA, MLPH, CEP112, STRN3, MPV17,
NUP214, ZNRF3, FLNB, AMBRA1, KIF14, ALDH3A2, FARP2, PRKD1, PLEC, CLDN2, CCDC6, MBTPS1, DDX56, MED13L, AUTS2, RBM25, MYO19, MAML3, CSGALNACT1, ID1, LPGAT1, ZNFX1, PHLDB2, TNRC18, DDHD1,
GIGYF2, GCC2, VPS53, CSTPP1, UBE2O, GNB1, GOLGA4, PCCA, SLC22A3, GSE1, MAP3K20, RRP7A, SSH2, MLXIP, AFAP1, AKAP12, HERC2, PIR, NIBAN2, LGALS3BP, LANCL1, POU2F1, MEGF9, NUMB, PSD3,
ARID1A, MAVS, ZNF618, LNPEP, JARID2, ZNF33B, BTAF1, ZNF148, IGF2BP2, POLR2A, FOXP1, ARFGEF3, ANKRD11, RBM47, RPL13A, AKAP13, LUC7L3, PPP1CB, FOSL1, ECD, MFHAS1, UNC13B, RPL28, RNF149, SMARCA4,
RPL19, SERINC5, SLC25A21, SMC3, GPATCH8, VWA8, FKBP8, PBX1, RUSC2, FAF1, SCAMP2, SRGAP1, TMED10, CCT6A, ATP9B, RPL23, TFAP2A, MLLT3, CYP4F3, FGD4, ROBO1, PLOD2, ANTXR1, CCNYL1, MYCBP2,
NR2C1, HKDC1, PALLD, RAB1A, CLASP1, AOPEP, PTK2, EBF1, MYOF, GAPVD1, POTEF, EIF3A, PDE3A, FCHO2, LOC112694756, TAOK1, MAGI3, FCGBP, WWC1, PPP2R2A, PER2, GSPT1, ZMYND8, ITPR2, IGSF1,
GPC6, CREB3L2, ANKRD28, TNRC6B, PDE10A, STK32B, EHBP1, TBC1D8, SCN9A, UBE3C, ARID1B, TBC1D20, SLC39A11, ATAD2B, NCOR2, ZBTB20, LSM12, ZMYM4, ACAP2, PPP1R12B, FGFR1, MYO18A, BRD3, TRAF3, ASAP1,
BICC1, SLC7A5, MSI2, SMIM44, RPL12, MICU1, PHKB, SPRED2, LGALS12, STAT5B, CNTNAP3, NSD2, HGSNAT, ARID4B, HSP90AB1, MYO1E, RNASE1, PLCH1, NRP1, TRAPPC12, PDE8B, GPCPD1, RNF145, CYFIP1, GSR,
GOSR1, HLCS, FYCO1, BIRC2, DNM1, ITPK1, TPI1, TNPO3, IGFBP3, JAK1, NIPBL, ADAM17, ST6GAL2, SDHC, XIAP, TMTC2, MCU, KMT2C, ANXA4, HS2ST1, KYNU, EXOG, FMNL2, HSP90B1, CAV1,
RAB31, TBC1D5, ZKSCAN1, CTDSPL2, DIAPH2, YWHAE, SPNS1, RPL32, ATXN1, CNKSR3, NVL, ARHGEF28, ATP2B1, AFG3L2, B4GALT5, GCLC, DDI2, GCLM, PTGR1, DLG1, ARHGAP26, POLK, PPP6R2, RAPGEF1, FAM107B
